Organism: Homo sapiens
Source: Harmonizome dataset LINCS L1000 CMAP Chemical Perturbation Consensus Signatures
Set type: small molecule perturbation
Association: gene-small molecule associations by differential expression of gene following small molecule perturbation
Measurement: gene expression by L1000 assay

Increased expression (1):
- PPP1R13B (protein phosphatase 1 regulatory subunit 13B)

Decreased expression (2):
GNAS CASP10

Gene set: ADL-5859
